Organism: Homo sapiens
Source: Enrichr library LINCS L1000 Chem Pert Consensus Sigs
Set type: genes differentially expressed after treatment with a drug or compound
Resource: https://maayanlab.cloud/sigcom-lincs/#/Download

Up-regulated or higher (244):
ABLIM1, ADAMDEC1, ADGRA3, ADGRE5, AHDC1, ALOX5, ALOX5AP, APBB2, APOC3, AQP3, ARG1, ART3, ASNS, ATAD2, ATP2A1, B4GALT5, BIN1, BTBD3, C1QA, C1QB, C1R, C1RL, C1S, C9, CALR,
CANT1, CCL21, CCNB2, CD163, CD55, CD69, CDC7, CDH19, CEACAM6, CEP57, CFH, CHEK2, CHMP6, CHN1, CHPT1, CHRM3, CITED1, CLC, CLEC2B, CLIC3, CNOT8, COG7, COL3A1, COLEC11, COPS7A,
COX7C, COXFA4L2, CPS1, CRABP2, CRIP2, CRISP3, CRP, CRYBG1, CST3, CST6, CST7, CTNND1, CTSW, CXCL14, DCUN1D4, DEFA4, DIO2, DLD, DMD, DOK5, DSG1, DSG3, DUSP2, DYSF, E2F2,
ECM1, EDN3, EHF, EMILIN1, ESR1, F2R, F3, FABP7, FCN3, FGFBP1, FGFR3, FJX1, FKBP5, FLNA, FOLR1, FOXC1, FOXF1, FOXRED2, FSD1, FST, FUT6, GALNT3, GAPDH, GLUL, GNA15,
GNAS, GNLY, GOLGA8A, GPM6A, GRAMD4, GRIA2, GYG1, GZMA, HAPLN1, HDAC1, HEATR1, HEPH, HIP1, HK2, HLA-DQA1, HOPX, IFITM3, IL1RAP, IL1RN, IL32, IL7R, IRX5, KIF11, KIF20A, LAPTM4B,
LCMT1, LGALS4, LGR5, LIMCH1, LRIG1, LRRN3, LSM5, MAMLD1, MAP7, MAPK13, MAPK6, MCAM, MCTP2, MEIS1, MMP9, MOCOS, MTMR1, MYO1B, NAMPT, NDUFAB1, NOTCH2, NPTX2, NR2F2, NUP85, NUSAP1,
OPN3, OXA1L, PALLD, PAPSS2, PC, PCOLCE, PDGFRA, PDHX, PDLIM3, PEBP1, PERP, PHLDA1, PI3, PITX1, PLPP2, PLSCR3, PMP22, PRDM2, RAD51AP1, REG1A, REG1B, RGCC, RNASE3, RRM2, RUNX1,
S100A2, S100A7, S100A8, S100A9, SCEL, SCGB1D2, SCGB2A1, SCRG1, SDAD1, SERPINA3, SERPINB1, SERPINB2, SERPINB5, SHMT1, SLC25A32, SLC39A6, SLN, SLPI, SLURP1, SNAI2, SNX10, SPINK2, SPRR1B, SPRR2B, SPRR3,
SPRY1, SPRY2, SPRY4, SSBP2, STAB1, STK39, SUPV3L1, TACSTD2, TBXA2R, TCF4, TCN1, TDO2, TFR2, TGM2, THBS1, TIMP1, TM4SF1, TMCC1, TMPO, TNC, TNFRSF11B, TNFRSF25, TNNC1, TNNC2, TNNI1,
TNNI2, TNNT1, TNS3, TPM4, TRAF5, TSC22D1, TUBA4A, UGT2B4, VDAC1, VIM, VNN1, VSIG4, VTCN1, WFDC1, WNT5A, YTHDF1, ZBTB16, ZEB1, ZNF185

Down-regulated or lower (245):
CASP10, SYT1, NPY1R, PTGER3, KDM3A, PRDX2, FADS2, BRD2, HERPUD1, FA2H, CITED2, G0S2, SEMA3C, DAPK1, SLC6A8, FCGRT, TUBB2A, RAB14, AOC1, NOTCH1, CD81, MS4A1, TSPYL5, ENO2, SALL2,
SURF1, COLEC12, FLNB, ZBTB38, SCGB1A1, IVNS1ABP, DHRS9, CTSK, CKB, GFPT2, CA2, NR3C1, CRAT, PGC, GPC3, HSPA8, FAM13A, MAGED1, ARMCX1, MYO1D, IER5, FLI1, EZR, AQP1, REEP1,
ADH5, MAP3K8, TOX3, ALDH9A1, POU2AF1, FKBP1B, BEX1, ALDH2, FBXL12, STOM, STEAP1, CYBA, CCPG1, CD36, GPER1, TPBG, AHSP, TCIM, ANXA1, ALOX15B, FMO1, SPARC, CHMP4A, SLC4A1, PSMD4,
TCF7L1, TFF1, ACAA1, FTH1, TRIM22, TRHDE, NUCKS1, LTA4H, ABCA8, MSMB, GLG1, NEFH, FAM171A1, GPX3, ETNK1, LTF, MARCKS, ADIRF, SLC16A4, WDTC1, YME1L1, ZNF423, TCEAL9, UBQLN2, AKR1C3,
POLG2, CAPG, TMEM176B, SPART, TRAM1, PNKP, SERPINF1, SLC7A8, RLF, PRPF4, DHRS2, PCCA, TSPAN15, PSAP, TMT1A, FGFR1, PTPRN2, ADH1B, GPX7, CHRDL1, ABITRAM, TESK1, MAGEH1, VRK1, HGD,
CIAO3, EPS8, APOD, SFRP1, AP1S2, CALCB, LMO3, P4HTM, TFPI2, MPP1, PROCR, TAC1, SELENBP1, ADGRG2, FGFR4, TNFAIP8, CDC20, AOC3, SCD, ABCC5, ST6GAL1, FNTA, DNAJA1, SLC26A3, EAF2,
LPCAT1, PFN2, GPX1, AKR1C1, PCP4, CALCA, PLIN2, EIF5, ANP32B, CACNA2D2, ARG2, MYLIP, EGF, CTSH, PEX11A, CD38, DAZAP2, GEM, ALDH7A1, ADA2, ABAT, AKR1C2, CD40, ERP29, SPA17,
ERAP2, PPP3CA, COL4A6, ST6GALNAC2, ERGIC2, RGS16, PPARG, CNPY3, FABP4, HSPA1A, FBXL5, ANGPTL2, TP53I3, ELOVL1, RAD23B, CAMK2N1, BCHE, PCK1, CES1, FLRT3, ASPA, HSPA4L, ZSCAN18, PLIN1, GNAL,
ST18, HMGN3, PXDC1, IL11RA, PARM1, VAT1, CAV1, LBH, CLGN, SLC12A7, MRPS2, AUH, FAM117A, AKR1B1, SLAMF7, ASS1, HSD17B11, LAMP3, PLTP, TXNIP, NID1, CA12, ITM2A, TKT, IMPDH2,
FNBP1, GYG2, MAL, BTG2, NINL, COTL1, HSPA2, LDHB, ALDH1A1, ARMCX2, MLPH, MAP4K4, IRS1, ADI1, QPCT, ABCG2, ATXN7, SCUBE2, CKS2, OGN

Gene list: Methylethylketoxime
